Organism: Rattus norvegicus
Source: Enrichr library DrugMatrix
Set type: genes differentially expressed in rat or human cells and tissues after a compound
Resource: https://ntp.niehs.nih.gov/drugmatrix/

Up-regulated or higher (315):
Rrp7a, Cxhxorf38, Mt3, Mob2, Dusp2, Limd2, Vim, Rsad2, Csde1, Ccng1, Pglyrp1, Atp1a3, Kansl2, Cma1, Mov10, Hcfc1r1, Tubb5, Septin1, Prf1, Col9a2, Tubb4b, Cdr2, Atp1b3, Acp5, Acta2,
LOC100910973, S100a9, Bcas2, Hal, Irf9, Asns, Nap1l4, Ubqln4, Alox5ap, Sparc, Mmp9, Ybx1, Nedd4, Ptpa, Tk1, Ucp2, Coa5, Pip5k1c, Vcam1, Prph, Stmp1, Lamp1, Mrpl18, Serp1, Plac8,
Deaf1, Sft2d1, Gata1, Slpi, Rapsn, Ccr5, Lrba, Npc2, Dhrs1, Lgals3bp, Fabp4, Gpx3, Ptgds, Ywhag, Kcna2, Katnbl1, Trappc1, Hpn, Tbca, C1qb, Exoc3l4, Spc24, Coro1b, Comp, Lsp1,
Tpt1, Nme1, Inhbe, Padi3, Prelid1, Trak2, Psmd3, Gsta2, Atp5pb, Cox17, Dohh, Sdf2l1, Isca2, Slc25a3, Cndp1, Tnfsf12, Tmem41a, Polr2c, Puf60, Tp53, Thpol1, Serpini2, Adora1, Furin, Mrps5,
Hipk1, Pkd2, Cisd1, Mkrn1, Pcyt1a, Acyp1, Adora3, Scn4a, Adgre5, Pcna, Arhgap8, Lrg1, Lbr, Sert1, Spp1, Pcsk7, Cox7a2l, Id3, Cdc25b, Glod5, Phospho1, Gadd45a, Baat, Ctsz, Vps29,
Pgls, Sdhb, Mcpt1, Psme1, Akap4, Clybl, Gda, Cmtm7, Cdc42, Kti12, Cotl1, Smco4, Nudt21, Tyrobp, Bpgm, Rab11b, Zmat2, Tmem176a, Med25, Rcn3, Hnrnpf, Ptpn7, Prdx1, Lamtor4, Pfkl,
Mmp2, Pnp, Gpc1, Bsg, Bloc1s2, Adra1b, Ctss, Gpnmb, Emc6, Ddx27, Taldo1, Wdr45, Ppp1r18, Dynll1, Dapk1, Psmg1, Pklr, Map3k12, Psmd4, Akt2, Bsdc1, Canx, Pgghg, Clic2, Chst10,
Atp5po, Hmox1, Fech, Gnb1, Smad5, Lamtor1, Col5a1, Lyz2, Manbal, Ca3, Apeh, Samm50, Fcna, Copb2, Capn15, Fth1, Popdc2, Asic3, Hspa8, P4hb, Ncaph2, Dpf1, Slc4a1, Ddx1, Atosb,
C1qc, Ubqln1, Ibsp, Cd63, Setd1a, Col10a1, Rnf10, Stx1b, Capn9, Ak3, Creg1, Rhog, Slc7a7, Amfr, Nlgn2, Alad, Dnase1l3, Cd320, Pabir1, Hemgn, Rpl29, Smpd1, Snrpa, Kmt2b, Edf1,
Rpl10a, LOC498277, Tnf, Alox15, Col1a1, Mgst1, Faap24, Tprg1l, Bnip3l, Snx3, Slc6a18, Tpsb2, Rnf114, Usp2, Inpp5f, Tnip1, Msrb1, Bach1, Dazap1, Atp13a1, Cyp1b1, Gapvd1, Rpl12, RT1-Da, ARD1,
Psmb10, Dpp7, Cd36, Gss, Ctsd, Serpina3m, Ppp1cc, Fam89b, Pcolce, Banf1, Copz1, Khk, Ppp1ca, Rai14, Atp6v1c1, Rgr, Ube2l6, Eef1e1, Pycard, Lcn2, Ptp4a3, Farsb, Cmpk2, Prpsap2, Araf,
Isy1, Ifit1, Rps5, Papss1, Anapc15, Abtb2, Clk2, Ndufb8, Isca1, Mob1a, Grn, Rpl39, C1qa, Slc48a1, Irf7, Ghdc, Rhoc, Mag, Orm1, Erp29, Mpp1, Ccl6, Mgat3, Ypel3, Selenop,
Maf1, Psmb3, Map2k5, Nptxr, Ifit3, Mbd3, Psmd13, Tuba1b, Brd2, Arpc1a, Cnot8, Pecr, Or7a38e, Urah, Selenbp1

Down-regulated or lower (285):
Actl6a, Afg3l2, Auh, Ahcy, Akap12, Akap17a, Akt1, Alas2, Ankrd10, Ankrd13c, Anp32e, Anxa1, Ap1s2, Arhgap11a, Arl5c, Arl6ip5, Arrb2, Atp2b1, Atp5f1c, Atp5mc1, Atp5mc3, Atp6ap2, B3GNT1, Bcap31, Brox,
Bst1, Bzw2, C1qbp, Ca2, Calm2, Calm3, Casp2, Cavin2, Cbln2, Ccna2, Ccz1, Cd37, Cd44, Cd53, Cd74, Cdc50a, Cdca4, Cdipt, Cdk1, Cdk11bl1, Cdkn2c, Cdv3l1, Ceacam1, Cenpt, Cert1,
Cfl1, Cggbp1, Chchd3, Chst12, Cic, Clk4, Clta, Cltc, Cnot10, Cnot9, Cnp, Cnppd1, Commd8, Cops4, Cr1l, Cxxc5, Ddx54, Dek, Diaph1, Dnajc9, Dnmt1, Dusp7, Dync1i2, Eif4e, Eif5,
Eif5b-ps1, Emc10, Eri1, Ewsr1, F5, Fam174a, Fbxo7, Fbxw5, Fcnb, Fem1b, Fgf9, Fgl2, Fhl1, Flna, Git2, Glcci1, Gle1, Glul, Gmfg, Gripap1, Grk2, H2ax, Haus4, Hdac1, HIAT1,
Hmga2, Hmgb1, Hmgb2, Hmgn1, Hnrnpk, Hnrnpm, Hopx, Hp1bp3, Igfbp5, Ilk, Incenp, Itpa, Jchain, Kel, Kifc1, Krcc1, Lcp1, Ldha, Ldhal1, Lgals3, Lig1, Lig4, LOC366772, LOC685548, LOC690109,
Lsm14a, Lsm5, Ltap1, Lyl1, Macroh2a1, Marchf6, Mdh2, Memo1, Mfn2, Mier1, Mki67, Mknk1, Mmp14, Mrfap1, Mrps23, Msl1, Msl2, Mta2, Mthfd2, Mybl2, Myh9, Ncapd2, Ndufa5, Nedd4l, Nek9,
Nfe2, Nme2, Npy, Nsmaf, Nup107, Nup210, Nxt1, Pacc1, Pcbp1, Pdia3, Pdlim1, Phb2, Phf2, Pmpca, Polr2g, Prc1, Prg2, Prr13, Psmc2, Psmd2, Ptcd3, Ptpn11, Ptpn6, Pts, Rab24,
Racgap1, Rack1, Rasa3, Rb1, Rbbp7, Rbm10, Rbm39, Rbm8a, Rere, Rfc3, Rmi1, Rnaset2, Rnf130, Rnps1, Rpl10, Rpl23, Rpl32, Rps10, Rps11, Rps15, Rps17, Rps19, Rps3a, Rps6, Rps8,
Rpsa, Rrm1, S100a4, Sdcbp, Sec11a, Selenof, Serbp1, Serf2, Sf3b2, Sf3b3, Sh3bgrl3, Sirt7, Skap2, Slc30a9, Slc38a2, Slc40a1, Smap2, Snrnp27, Snrpb, Snrpel1, Snw1, Snx5, Sod2, Son, Spcs3,
Sptbn1, Srgn, Srsf5, Ss18, Ssr2, Stk10, Stk38, Stmn1, Strip1, Stt3b, Swi5, Syvn1, Tacr1, Tagln2, Tardbp, Tbce, Tcp1, Tfam, Tfrc, Thada, Tln1, Tm9sf1, Tmcc2, Tmed7, Tmed9,
Tnfsf13, Tollip, Tomm22, Top1, Topbp1, Tpm4, Trappc13, Trim27, Tsc22d4, Tspan3, Ttyh3, Txn1, Uba2, Ube2b, Ube2j2, Ubl3, Uhrf2, Uqcrh, Urod, Use1, Usp32, Usp33, Vdac2, Vdac3, Vwf,
Wdr1, Wdr13, Xpo1, Xpo7, Ybx3, Ypel4, Ywhah, Zc3h15-ps3, Zfand6, Zfc3h1

Set: Chlorambucil-4.5 mg/kg in Corn Oil-Rat-Bone marrow-1d
